Screen: Increased/decreased resistance to virus in A549-ACE2, Virus: SARS-CoV-2 ( isolate BetaCoV/France/ IDF0372/2020) 0.005 MOI
Species: Homo sapiens
Database: BioGRID ORCS
Description: A secondary CRISPRa  activation screen resulting in overexpression of genes was carried out using a custom CRISPRa library (CP1663 )  in A549-ACE2 cells overexpressing ACE2 exposed to the SARS-CoV-2 isolate BetaCoV/France/IDF0372/2020 .  CRISPRa activation screens identify genes that when overexpressed  result in enriched antiviral gene hits (positive scores) and depleted proviral gene hits (negative scores).
Cells: A549-ACE2 (Lung Cancer Cell Line)
Setup: Virus Exposure, 10 Days, Virus: SARS-CoV-2 ( isolate BetaCoV/France/ IDF0372/2020) 0.005 MOI
Phenotype: response to virus
Library: CP1663 custom dCas9-VP64-CRISPRa library (Rebendenne, 2022) (CRISPRa, activation, dCAS-VP64_Blast (Zhu, 2021))
Format: Pool, positive and negative selection
Genes scored: 495
Analysis: Log2 Fold Change (L2FC)
Hit criterion: Score.1 (Z-score) > 1.96 OR Score.1 (Z-score) < -1.96
Study: Rebendenne A (2022), PMID 35879413

Hits (36):
- NKX1-2 (NK1 homeobox 2): Z-score -5.88
- ACE2 (angiotensin converting enzyme 2): Z-score -4.97
- INPPL1 (inositol polyphosphate phosphatase like 1): Z-score -3.84
- FOSL2 (FOS like 2, AP-1 transcription factor subunit): Z-score -3.75
- RBMS1 (RNA binding motif single stranded interacting protein 1): Z-score -3.21
- BHLHA15 (basic helix-loop-helix family member a15): Z-score -3.16
- FOXD1 (forkhead box D1): Z-score -2.7
- LPAR5 (lysophosphatidic acid receptor 5): Z-score -2.69
- IL1R1 (interleukin 1 receptor type 1): Z-score -2.53
- ESX1 (ESX homeobox 1): Z-score -2.48
- ZNF275 (zinc finger protein 275): Z-score -2.47
- PRR15L (proline rich 15 like): Z-score -2.37
- NFIA (nuclear factor I A): Z-score -2.34
- HDGF (heparin binding growth factor): Z-score -2.18
- RALY (RALY heterogeneous nuclear ribonucleoprotein): Z-score -2.14
- CNOT12 (CCR4-NOT transcription complex subunit 12): Z-score -2.13
- APOBEC3G (apolipoprotein B mRNA editing enzyme catalytic subunit 3G): Z-score -2.01
- APOBEC3F (apolipoprotein B mRNA editing enzyme catalytic subunit 3F): Z-score -2.01
- APOBEC3D (apolipoprotein B mRNA editing enzyme catalytic subunit 3D): Z-score -2.01
- NEXMIF (neurite extension and migration factor): Z-score 2.01
- IMPA2 (inositol monophosphatase 2): Z-score 2.02
- ZBED2 (zinc finger BED-type containing 2): Z-score 2.03
- TRIM33 (tripartite motif containing 33): Z-score 2.06
- ZNF462 (zinc finger protein 462): Z-score 2.11
- JADE3 (jade family PHD finger 3): Z-score 2.18
- XPO1 (exportin 1): Z-score 2.24
- BAZ1A (bromodomain adjacent to zinc finger domain 1A): Z-score 2.26
- ONECUT3 (one cut homeobox 3): Z-score 2.26
- SOX9 (SRY-box transcription factor 9): Z-score 2.3
- DLX3 (distal-less homeobox 3): Z-score 2.72
- HNF1B (HNF1 homeobox B): Z-score 3.1
- LYN (LYN proto-oncogene, Src family tyrosine kinase): Z-score 3.18
- MAFF (MAF bZIP transcription factor F): Z-score 3.22
- GNS (glucosamine (N-acetyl)-6-sulfatase): Z-score 4.01
- PITX1 (paired like homeodomain 1): Z-score 5.29
- LY6E (lymphocyte antigen 6 family member E): Z-score 5.66
